Organism: Homo sapiens
Source: Harmonizome dataset CMAP Signatures of Differentially Expressed Genes for Small Molecules
Set type: small molecule perturbation
Association: gene-small molecule associations by differential expression of gene following small molecule perturbation
Measurement: gene expression by microarray

Increased expression (99):
AASS, ABCB6, ACAN, ADAM8, AKR1C2, ANKRD6, ARC, ARL2BP, BGN, CA5B, CACNA1G, CCDC7, CDK3, CENPO, CREBZF, DICER1, DOCK5, DRP2, EDNRA, ENOX2, ERAP1, ESR1, FKBP10, FLJ11292, FLT3LG,
FLT4, GAL3ST4, GASK1B, GNAT1, GNL3LP1, GPR45, GRB7, GRM2, GUCY1A2, GULP1, GYG2, GZMK, HERC4, HIC2, HLA-DMA, HLA-DOA, IL18R1, IL2, IMPG1, INCENP, KIF1C, KIF25-AS1, KLHL23, LPAR4, LRRFIP1,
LSS, MAGEA11, MFAP5, MOCS1, MST1, MUC2, MYF5, NCOA2, NIPAL2, NR0B2, NRG1, NUP88, OPA3, PAX2, PCDH11Y, PDE4DIP, PDGFB, PHLDB1, PLAAT1, PLBD1, PLEKHO1, PMFBP1, PPIL2, PPP4R3A, PRB1,
PRMT2, PRO2964, PTPRF, SAMD4A, SEMA6D, SENP3, SH3TC1, SLC7A1, SNTB2, SPTBN1, STXBP6, SYNPO2L, TAOK1, TLE4, TLX3, TMEM144, TRANK1, TRIM48, UCN, VGF, VIPR2, WT1, ZIC3, ZNF440

Decreased expression (99):
- ABCA3 (ATP binding cassette subfamily A member 3)
- ABCG2 (ATP binding cassette subfamily G member 2 (JR blood group))
- ABHD17B (abhydrolase domain containing 17B, depalmitoylase)
- ABITRAM (actin binding transcription modulator)
- ABTB2 (ankyrin repeat and BTB domain containing 2)
- ACKR3 (atypical chemokine receptor 3)
- AFAP1 (actin filament associated protein 1)
- AP1AR (adaptor related protein complex 1 associated regulatory protein)
- ARID3B (AT-rich interaction domain 3B)
- ASTN1 (astrotactin 1)
- BRIP1 (BRCA1 interacting DNA helicase 1)
- C1orf105 (chromosome 1 open reading frame 105)
- C1orf35 (chromosome 1 open reading frame 35)
- CADPS2 (calcium dependent secretion activator 2)
- CBX8 (chromobox 8)
- CISH (cytokine inducible SH2 containing protein)
- CLDN15 (claudin 15)
- CLSPN (claspin)
- CNN2 (calponin 2)
- CNR2 (cannabinoid receptor 2)
- COL9A3 (collagen type IX alpha 3 chain)
- CPNE7 (copine 7)
- CRYBB2P1 (crystallin beta B2 pseudogene 1)
- DBR1 (debranching RNA lariats 1)
- DDX54 (DEAD-box helicase 54)
- ECE1 (endothelin converting enzyme 1)
- ERCC2 (ERCC excision repair 2, TFIIH core complex helicase subunit)
- ETNK2 (ethanolamine kinase 2)
- EYA3 (EYA transcriptional coactivator and phosphatase 3)
- FAIM (Fas apoptotic inhibitory molecule)
- FAM110B (family with sequence similarity 110 member B)
- FAM114A2 (family with sequence similarity 114 member A2)
- FAM131B (family with sequence similarity 131 member B)
- FAM50B (family with sequence similarity 50 member B)
- FANCE (FA complementation group E)
- FAT4 (FAT atypical cadherin 4)
- FBRS (fibrosin)
- FBXW7 (F-box and WD repeat domain containing 7)
- FGGY (FGGY carbohydrate kinase domain containing)
- FILIP1L (filamin A interacting protein 1 like)
- FUT1 (fucosyltransferase 1 (H blood group))
- GLS2 (glutaminase 2)
- GNA13 (G protein subunit alpha 13)
- GNAZ (G protein subunit alpha z)
- GPR137B (G protein-coupled receptor 137B)
- GSTA3 (glutathione S-transferase alpha 3)
- H2AC16 (H2A clustered histone 16)
- H2AC18 (H2A clustered histone 18)
- IFIT2 (interferon induced protein with tetratricopeptide repeats 2)
- IFNAR1 (interferon alpha and beta receptor subunit 1)
- IPPK (inositol-pentakisphosphate 2-kinase)
- KDM8 (lysine demethylase 8 (putative))
- KRT31 (keratin 31)
- LIG4 (DNA ligase 4)
- LINC00597 (long independently transcribed non-coding RNA 597)
- MED31 (mediator complex subunit 31)
- MFSD6 (major facilitator superfamily domain containing 6)
- MRNIP (MRN complex interacting protein)
- MX1 (MX dynamin like GTPase 1)
- MYLIP (myosin regulatory light chain interacting protein)
- MYLK (myosin light chain kinase)
- NDUFAF7 (NADH:ubiquinone oxidoreductase complex assembly factor 7)
- NMB (neuromedin B)
- NSUN6 (NOP2/Sun RNA methyltransferase 6)
- NTF3 (neurotrophin 3)
- NUDT13 (nudix hydrolase 13)
- NXPH4 (neurexophilin 4)
- OLFM4 (olfactomedin 4)
- OSR2 (odd-skipped related transciption factor 2)
- PAK3 (p21 (RAC1) activated kinase 3)
- PDE8B (phosphodiesterase 8B)
- PDXDC1 (pyridoxal dependent decarboxylase domain containing 1)
- PLA2G4A (phospholipase A2 group IVA)
- PMM1 (phosphomannomutase 1)
- PRM2 (protamine 2)
- RELB (RELB proto-oncogene, NF-kB subunit)
- RIBC2 (RIB43A domain with coiled-coils 2)
- RWDD3 (RWD domain containing 3)
- SCRN3 (secernin 3)
- SLC20A2 (solute carrier family 20 member 2)
- SLC22A1 (solute carrier family 22 member 1)
- SLC4A8 (solute carrier family 4 member 8)
- SLC5A2 (solute carrier family 5 member 2)
- STAG3L4 (STAG3 cohesin complex component like 4 (pseudogene))
- SYNGR3 (synaptogyrin 3)
- TAF15 (TATA-box binding protein associated factor 15)
- TBC1D8B (TBC1 domain family member 8B)
- TMA16 (translation machinery associated 16 homolog)
- TMEM131L (transmembrane 131 like)
- TRMT13 (tRNA methyltransferase 13)
- TSNAXIP1 (translin associated factor X interacting protein 1)
- UBQLN4 (ubiquilin 4)
- ZNF208 (zinc finger protein 208)
- ZNF227 (zinc finger protein 227)
- ZNF253 (zinc finger protein 253)
- ZNF254 (zinc finger protein 254)
- ZNF286A (zinc finger protein 286A)
- ZNF33B (zinc finger protein 33B)
- ZNF571 (zinc finger protein 571)

Gene set: niridazole-4621
